Organism: Homo sapiens
Source: Enrichr library RummaGEO DrugPerturbations 2025
Set type: genes differentially expressed after treatment with a drug or compound
Resource: https://rummageo.com/

Up-regulated or higher (686):
A4GALT AAGAB AASS ABAT ABCB1 ABCD3 ABHD17A ABHD8 ABTB3 ACAA1 ACADSB ACBD7 ACO1 ACSF2 ACSL3 ACSM3 ACSS2 ACTR10 ACTR6 ADARB1 ADD3 ADGRA2 AFAP1 AGPAT1 AGTPBP1
AHCYL1 AHCYL2 AKR7A2 AKTIP ALDH4A1 ALDH6A1 ANO10 AP2A1 APEH APLP2 APMAP AQP3 ARG2 ARHGAP26 ARHGAP9 ARL15 ARL3 ARL8B ARRDC4 ASAP3 ASMTL ASPHD2 ATG4A ATP13A2 ATP1A3
ATP2A3 ATP4A ATP6V0E2 ATP6V1D ATP6V1E1 ATRN B3GAT3 BBS9 BCAS3 BCAS4 BLVRA BLZF1 BMAL1 BMF BMP8B BNIP3L BRD3OS C1orf115 C6orf89 CA2 CACNA1G CADM4 CALCOCO1 CALM1 CALR
CALU CAMTA1 CAP1 CAPN5 CAPSL CARMIL1 CARMIL3 CASQ1 CCDC184 CCDC28A CCDC3 CCDC68 CCDC80 CCN3 CD164L2 CD47 CD82 CDK5 CDKL5 CDKN2D CDON CEND1 CENPW CEP70 CETN2
CFAP299 CFH CHMP1B CHMP5 CHORDC1 CITED2 CITED4 CKB CKMT1A CKS2 CLBA1 CLDN1 CLSTN3 CNNM2 CNTNAP2 COBL COL4A4 COL5A3 COPB1 CORO2A COTL1 CPM CPNE4 CPT2 CR2
CRABP2 CRAT CRIP2 CRIPT CRLF1 CRYM CSRP2 CTIF CTNNBIP1 CTSV CXADR CYBC1 CYFIP2 CYP27B1 CYP2U1 CYP4F22 CYRIA CYTH3 DAAM1 DACT3 DCAF11 DCPH1 DCTN3 DCXR DDIT4L
DENND2C DGAT1 DHRS1 DHTKD1 DHX40 DIABLO DKK1 DLGAP4 DLX4 DMPK DNAI3 DNAJB5 DNAJC1 DNAL4 DNASE2 DNM3 DOCK4 DZIP3 EDA EEIG2 EFR3A EFR3B EGFL7 EIF2B2 ELL2
ELOVL3 ENO2 ENPP1 ENPP2 ENPP4 EOLA2 EPHA1 EPHB2 EPHB3 EPHB6 EPPK1 ERC2 ERCC1 ERG28 ESAM ESYT1 ETHE1 EVI5L EXOC1 EXT1 FA2H FAM107B FAM117A FAM120B FAM131A
FAM220A FAM234A FAM91A1 FBH1 FBXO16 FBXO3 FGFR3 FKBP7 FMN1 FN1 FNBP1 FRMPD3 FUCA1 FYN FZD4 FZR1 GALK1 GALT GCA GCDH GCH1 GCHFR GDE1 GDF11 GDPD1
GDPD5 GJA3 GLCE GLIPR2 GLRX GLYAT GM2A GMCL1 GMPR GNAI2 GNAZ GNG7 GNLY GOLGA6D GOLGA7 GPATCH11 GPC4 GPN3 GPR155 GPR160 GPRIN1 GRAMD1C GRB14 GRHL1 GSN
GXYLT2 H1-10 HABP4 HADHB HARBI1 HBA2 HCFC2 HDAC11 HDAC3 HEBP1 HECA HEG1 HELQ HES2 HEYL HID1 HLA-A HLA-B HLA-E HLTF HMG20B HOXA1 HOXB13 HPCAL4 HPS3
HPSE HSD17B7 HTR3A HYCC1 IFT22 IFT57 IFT80 IGSF3 IGSF8 IL17RD ILK INPP5F INPP5K INSIG1 IRF6 ISCA2 ISG15 ITGA5 ITGA7 ITM2C JUP KALRN KCNH7 KCNMB4 KCNS3
KCTD17 KHDRBS3 KHK KIAA0513 KIF12 KIF20B KIFAP3 KLHL24 KLHL28 KLHL7 KMT5C KREMEN1 KRT19 KRT8 LAMP3 LANCL1 LARP6 LCA5 LCMT1 LGMN LGR4 LIFR LLGL2 LOXL2 LPCAT2
LPCAT3 LRIG1 LRRC20 LRRC28 LRRC49 LTA4H LZTFL1 MAMSTR MAN1A1 MAN2B1 MANF MAOA MAP1LC3B MAPK8IP1 MAPT MARCHF2 MARCHF3 MARK4 MAST3 MBOAT2 MCAM MEGF9 MEIS3 MERTK METAP2
METRN MGAT4A MIA3 MICA MICU1 MIMS2 MIPEP MLF1 MLLT3 MLXIPL MMD MMEL1 MMP15 MMUT MOSPD3 MPC2 MPND MPP2 MRC2 MT1X MT2A MTRES1 MTRF1L MXI1 MYO1E
MYORG NAP1L5 NATD1 NCAM1 NDUFA8 NEBL NEDD4L NEDD9 NEO1 NEURL1B NGFR NHERF1 NKX6-1 NME7 NOA1 NOVA2 NPHP1 NPRL2 NPTN NRBP2 NRP1 NUCB1 NUDT22 NUDT6 NXN
OASL OAT OAZ2 ODAD4 OLFML2A OPTN OR5A1 ORMDL3 OS9 OSBPL6 OSER1 OSTF1 OTUB2 PABIR2 PAG1 PAIP2B PAPSS1 PAPSS2 PARM1 PBX1 PBXIP1 PCCA PCYOX1 PDE2A PDE6D
PDK2 PDZD2 PDZD7 PEG10 PELI1 PEX16 PGK1 PGM2 PHKG2 PHOSPHO1 PIK3AP1 PIK3C2B PINK1 PITPNM1 PLA2G4A PLCD1 PLCG2 PLK3 PLS1 PLXNA3 PMAIP1 PMEL PMEPA1 PNPLA2 PNPLA8
POLG2 PPL PPM1J PPP1R12C PPP1R13B PPP1R14C PPP1R16B PPP2R3A PRADC1 PRAG1 PRDX2 PREX1 PRKAR2B PRKCA PRSS8 PSMB8 PSMB9 PTGR1 PTK2B PTPRU PTTG1IP PXK QSOX1 RAB26 RAB37
RAB3A RAB3D RADX RAP2A RASSF8 REEP6 REPS2 RFPL4A RFX2 RFX3 RGS9BP RHOC RHOU RIMS3 RMC1 RNF128 RNF138 RNF182 RNF24 ROGDI RPS6KA2 RRAGA RRM2B RSU1 RTL5
RTN2 RTN4IP1 RUNDC3A RUNDC3B SAP30 SCAP SCGB1D1 SCML1 SCN9A SCRN3 SDCBP SEC14L5 SELENOK SEMA3C SEMA3F SEMA4F SEMA6A SEPHS2 SEPTIN3 SEPTIN4 SEPTIN6 SERPINE2 SERPINI1 SESN3 SGK1
SGPP2 SGTB SH3PXD2B SH3RF2 SIDT1 SIPA1L2 SIRT2 SKAP2 SLC12A2 SLC16A10 SLC25A20 SLC25A23 SLC25A4 SLC26A6 SLC27A1 SLC30A3 SLC31A1 SLC38A1 SLC38A3 SLC39A2 SLC46A3 SLC4A8 SLC60A2 SLC7A8 SLC9A7
SLCO3A1 SLFN5 SLIT2 SMAP2 SMIM1 SMIM10L2B SMIM14 SMPD1 SMUG1 SNAI2 SNAI3 SNAP23 SNAP47 SNPH SNTA1 SNX1 SNX2 SORBS1 SORT1 SPATA6 SREBF1 SRGAP2 SSBP2 SSBP3 ST3GAL5
ST6GALNAC3 STAT4 STAU2 STC1 STIMATE STK17B STK24 STMN2 STMN4 STN1 STUB1 STX7 STXBP1 STYX SULF2 SUN1 SUPT4H1 SYAP1 SYBU SYT1 SYTL2 TAC4 TBC1D16 TBC1D23 TBPL1
TC2N TDRD7 TDRKH TEX2 TIAM2 TINCR TIPARP TJP3 TLCD4 TM7SF2 TMC6 TMCC2 TMEM102 TMEM151A TMEM184C TMEM191C TMEM25 TMEM50B TMEM63B TMEM63C TMEM92 TMOD2 TNFAIP8 TOM1L2 TPI1
TPM1 TPMT TPRG1L TRAPPC4 TRIM15 TRIM2 TRIM3 TRPV6 TSNAX TSPAN13 TSPAN33 TSPYL1 TTC9 TTYH1 TUBA1A TUBB4A TUFT1 TXNDC16 UBE2L6 UBE4A UBL4A UBTD1 UCP2 UGP2 ULBP2
UNC5B UNC79 UROD USB1 USH1C USP15 USP20 VAMP1 VAT1 VGLL3 VIPAS39 VPS11 VPS39 VSIG2 VSNL1 VTA1 VWA5A WASHC5 WDTC1 WIPI1 WNT4 WRAP53 XPR1 YIF1B YIPF1
YPEL2 ZCCHC12 ZCCHC17 ZDHHC6 ZER1 ZFYVE1 ZMIZ2 ZNF185 ZNF559 ZNF662 ZSCAN2

Down-regulated or lower (1186):
KCTD20, RRP15, TESMIN, CAMKK1, LANCL2, ZC3H12C, PARP8, NSUN3, SMARCB1, ADI1, FIZ1, SLC25A21, TRIP6, OTUD4, YWHAH, GAR1, RAD23A, ABCE1, NUDT3, UBE2Z, MTDH, MROH6, IPO5, GOLGA1, SRSF3,
PVR, KCNK3, NADK2, HPS6, COPZ1, FAM3C, THUMPD1, MOGAT1, FUCA2, PIAS4, UBE2K, ABCC2, CCNY, NCS1, FAR2, ZCCHC3, USP21, SPOP, PSMC4, CDV3, LRFN4, GNG11, RTCA, TRAF3, SLC16A1,
TMEM201, C1QBP, CLNS1A, MYD88, PRMT3, CCDC6, DPEP3, RAD23B, POLDIP2, AK4, ARID1A, TTF2, TXNDC5, FANCC, DIP2C, AGPAT5, DDX51, DRC8, TYW3, JADE2, UBAP2L, CHCHD4, B4GALT5, LRRC8D, VEZT,
PFN2, KAT2A, ATF5, ZBED3, KLF16, CDK13, VCP, RTKN, ENTR1, PGAM5, LMNB2, ANXA3, EHBP1, IL27RA, STK39, MYG1, GPAT2, SLC18B1, TLK2, MED24, VRK2, HNRNPL, YAP1, NACC2, SF3A3,
GATAD2A, EOGT, BCL2L13, SLC10A3, PLP2, PIK3CA, ACBD5, PSMD4, SYDE1, PLAGL1, NR1D2, MDM2, UTP6, NUBP2, RCE1, TSR1, FBXO7, COA7, RAP1GAP2, CHRAC1, MACROH2A2, G2E3, RSAD1, EED, FBXO30,
SOCS6, UNC13D, TMEM39B, REX1BD, NFYC, ZBTB1, TYMS, TRIM8, GTF3C6, KRR1, GNAQ, MYBBP1A, DIDO1, RAVER1, ABHD4, ZNF629, TFDP1, TBC1D30, MRPS35, UNG, MSANTD3, CSDE1, TTC27, GRK2, U2AF2,
STAG2, WDR43, ZXDB, GSE1, PABPN1, PAN3, REPS1, CREBBP, WDR36, INTS14, RANBP3, STRN4, TBC1D5, PPP2R5E, STAMBPL1, MSN, PQBP1, HDGF, LRP12, RPS10-NUDT3, MRPS27, BEND7, ZNF827, GALR2, GART,
ADNP, TLE5, TRPM2, CAPN2, ADSS2, TIA1, ZFX, APOOL, ARHGAP1, NCLN, TNIP2, VPS36, MOSMO, SRC, SMARCA4, TMEM97, ACTN4, PSMD7, ANKRD40, MTA3, ARMC8, PUM3, FKBP4, B4GALT3, MLKL,
UBTF, PATL1, FLII, COQ9, MTHFD2, LRSAM1, DHX35, THUMPD3, MRPS2, KBTBD2, KIF18B, EIF2AK2, EPCAM, NCKAP1, MCM9, GTPBP6, EXOSC2, ZNF644, DARS2, NOB1, RDH10, CCDC88B, EEF1A2, TSEN2, BRD1,
APRT, SRMS, AMMECR1, CSNK1D, TBL1XR1, SPATS2L, PARVA, SCAMP4, MVB12B, MRPL15, LSM14A, ANP32A, NAA50, PARP14, PIGU, TM4SF19, SENP6, SACK1G, NIP7, TUBGCP3, HNRNPD, CYP4F11, MALL, XPO7, AVEN,
ZNF746, NGRN, FHIP2A, TMED7-TICAM2, NFIX, HNRNPF, GOSR1, TIMM21, PRRC2A, PSMD11, TTLL12, GPD2, PUS7, GRPEL2, ASAP1, ATIC, YARS1, HSPA9, NAGPA, HOXB8, SSH1, GRAMD1B, EIF2S2, SEPTIN8, NCDN,
RHNO1, MAML1, RNF220, COIL, SFXN1, KHSRP, TFAP4, MRPL19, GBE1, MLST8, SLC3A2, BEND3, QTGAL, TMEM117, DDRGK1, UNKL, PHF2, GTF3C3, NOL11, DNAJC2, STC2, PEF1, MAK16, ATXN2L, ATP9A,
TOR1A, SHISA5, SLC19A1, SEMA4C, PTPN2, SPCS3, FAM171A1, BUB3, NR2F6, PPP4R3A, TFCP2, E2F4, SETD7, ARF1, CBFB, MED16, XPOT, SZRD1, TNFRSF12A, TAF1D, ZNF33B, ZNF384, PHF19, TMEM216, HNRNPUL1,
TICAM1, WDR82, IMPACT, EPHA2, YARS2, MRPL41, VPS72, SRRM1, CSNK2A2, ZFHX4, CNOT9, DBNDD2, TIRAP, HAUS2, BAG2, B4GALNT1, ARHGDIA, TACR1, CLUH, L3MBTL2, PCDHB16, PLAGL2, PKN2, DHX37, LETM2,
ZFP64, TGOLN2, FZD6, NHSL3, E2F6, SDR42E1, SNRPD2, CCDC59, ST20-MTHFS, QTRT2, SNX5, TET3, VPS52, BTBD1, PSAT1, EMP1, ABCF1, BCLAF1, IRX4, TM4SF18, METAP1D, CARM1, LTBP3, IMP4, HUS1,
AZIN2, SLC25A13, ANXA7, OCIAD1, MCM3, SMIM44, PBDC1, PELP1, CYP20A1, EPHX4, TBC1D9B, SMARCC1, WEE1, LZTS2, EIF1, PUF60, ACTR3, MICALL1, DUSP3, OR10G3, TMEM143, ATL3, UBL4A, EXOC5, PNISR,
DDX56, WTAP, SMYD5, IDE, RRP12, LRRC41, STIP1, PRKACB, IFIT5, RPS19BP1, CFAP97, XBP1, LRRFIP1, SRSF7, ERVMER34-1, POLE3, PPP1R18, WDR33, RBX1, REPIN1, SAV1, RAN, PARP9, ZFP91, CSK,
OXA1L, C11orf58, TAX1BP3, GSPT1, DNAJB12, CWC22, SCAF1, UTP11, DMTN, TRIM47, METTL1, RBM33, UBE2J1, NSMAF, EIF5, FERMT1, NDST1, EIF3D, SARS2, WDR4, IFNGR2, RNF166, RAB8A, E2F3, ATN1,
SGCB, VPS35L, HNRNPU, TEAD4, DOCK1, NFKB1, RBM38, PSMC5, SYNC, MORF4L1, IL1R1, TOE1, MOGS, QSOX2, CNOT3, SACK1B, SMG9, SLC35D1, GTF2H1, C1orf174, MCRS1, SDCBP2, POLR2D, ZNF358, SF1,
DDX17, RNF138, ELF4, RPN1, PTGES3, FPGS, B4GALT2, PM20D2, SMURF2, MAGOHB, AIFM2, ADCK1, PHTF1, DENND2D, CASKIN2, RPRD1B, RFX1, SSRP1, MAP4K4, RNASEH1, SLC38A1, CAPZA1, NUP85, MAPK6, SORBS3,
CCNP, POLR2M, DDX27, ELAC2, WDR77, DELE1, RDH13, MPZ, MGAT4B, TNFAIP2, HSF1, MAP4, ADPGK, ATP2A2, DNAJC7, CCT4, TEX10, RIOK1, ZC3H11A, POM121C, SMARCAD1, ZNF124, MTREX, ZMYND8, METTL8,
NUP88, WDR12, TOM1L1, BID, NMT1, PCBP1, MALT1, PITPNB, HFE, SH3KBP1, TRIM16, CSNK1E, TMEM109, MAP2K7, TMEM121B, INTS10, COPG1, DCTD, SLC9B2, LARP4, ATXN7L2, CNDP2, IRAK1, TCOF1, KCNK5,
CKS1B, DCLRE1A, BICRAL, PKP3, SLTM, CDK10, GINS3, CLPB, USP7, SLC35F2, CDCA7, RANBP1, WDR6, PSMC1, SMOX, BRCC3, FAM216A, TUBB6, HEATR1, RBM8A, BTN2A1, SLC39A1, LRP3, HOXA9, RABEPK,
MRPS25, SRSF6, TRIM13, SIRPA, WRN, XPO1, HMG20A, COMT, NDUFS1, MRPL3, CALHM2, ZCCHC8, SLC5A6, CUL1, PHLDB2, TLR6, MYOF, UBIAD1, PDCL3, TMEM214, RFFL, TMEM64, MEPCE, RARG, CCDC22,
CCND1, GTF2IRD1, URGCP, ARHGEF2, NT5E, ZNF689, UGDH, FLVCR1, AP1S1, ANP32B, POGK, ACIN1, CCT5, UTP4, RGS19, CAV2, TMPO, TPM4, DNAJC5, TMED1, PATZ1, ZC3H7B, ITGB5, NAT8, SETD1B,
BLOC1S6, TMEM39A, MRPS18B, CSE1L, SLC1A3, CDKN2A, CRTC3, VDAC1, USP13, WIZ, DDX6, SPATS2, FOXK2, KCTD15, WDR74, NSUN4, ALDH3B1, SERPINB8, SLC25A6, MPDU1, STK35, ARFGAP2, PPP5C, SLC43A3, MANEAL,
MRTO4, DKC1, MSL1, CUL5, CPSF7, LZIC, TIMCC, CERS2, TAF2, EIF4G1, ARPP19, SHLD2, EPC2, ETF1, PRDM4, UBE2M, SRSF8, VKORC1L1, CCDC86, TP53, UBA2, CDC16, SACK1H, PSMB7, NOP16,
YJU2, ANAPC13, ZMPSTE24, CLCF1, TUBB, PYGL, WDR18, ATF7, RMI1, PSMC2, TRIM44, USP3, SPINDOC, PDCD6IP, MPZL2, TFG, PLPP5, RRS1, NAE1, MAPK12, LETM1, ZBTB35, TFR2, FANCL, PSMB5,
ANO1, POGLUT3, ZNF507, SET, UBE2D3, APTX, PMF1-BGLAP, GULP1, TOMM40, PRKAR1B, DPP9, IFRD2, NIPAL2, PGGT1B, RNASE3, PTPRA, RPL7L1, SYMPK, UBQLN2, BAG3, DOLPP1, EIF6, ZNF532, LATS1, SCRN1,
TOR3A, PCGF2, FKRP, CAV1, HRNR, SF3B4, HIPK3, KCMF1, BABAM1, ITFG2, AGPAT3, GTF2I, MEMO1, AKT2, CUEDC1, SLC16A14, TRMT61A, DUS3L, COLGALT1, EREG, MTO1, GSR, DAZAP1, KPNB1, SLC20A1,
POLR1B, RIPK1, CKAP4, OVCA2, N4BP2, GALP, ING5, RAB3IL1, HMGA2, F3, TRIM27, CMTM3, NR1D1, NFYB, EIF3B, RCN1, TRIM14, RBM17, SMAD1, RABGGTA, ALYREF, TET2, DCBLD2, FAIM, KIAA1191,
DAXX, TRMU, JOSD1, ARID2, USP22, VPS54, DPP3, MKX, TFPI, LAMA2, NCBP3, BUD13, OSGIN1, KPNA3, MAPK1IP1L, ISOC1, NACC1, MTMR1, CLIP4, JPT2, CNN2, DGKG, HNRNPK, HDHD5, PSMC6,
NELFCD, NELFA, ZBTB24, UHRF1, NFE2L2, LPAR2, SUSD1, MTAP, SP140L, PARP4, HECTD1, MRPS30, RNF14, DDX3X, CAPN15, IVNS1ABP, CHD1, CTBP1, FAM217B, PSMD5, ZCCHC2, ATG4D, PYM1, GDNF, NUCKS1,
ZBED1, ATE1, NUP35, MLLT6, GJB3, HTATIP2, RCC1, RBMX, ERLIN1, DNAJC11, CFLAR, KDM2A, LTV1, HDAC7, TAF9B, DUSP2, SLC7A1, UBXN4, SREK1IP1, FBXO6, CACYBP, ARTN, POLR3C, EMB, SFXN4,
PPP2R1A, NOM1, SEPTIN9, MYO1E, PANX2, DNAJB14, GCNT3, DOT1L, BCAR1, ARL8A, SPRY4, LTBR, CLIP1, PRKAA1, TP53I3, PRMT1, TENT4A, REXO2, CRKL, DDR1, TMT1B, MDFI, ADGRA3, CDK4, TOR4A,
PLPP2, ZBTB2, STOML2, CDC42EP1, CCT6A, TFE3, LRIG3, KLK6, UBE2E1, RSL1D1, TRMT2B, MCMBP, ECPAS, MTRR, TIAL1, LASP1, PCYT1A, PTBP1, PAK1IP1, SPCS2, PARP3, LAD1, AKT1S1, UBQLN4, CEP20,
FOSL1, PHKA1, ASXL1, QSER1, CLIC1, GFER, ZNF777, MFHAS1, SAFB, MTHFD1L, IFNAR1, PPAN-P2RY11, PPP2R2C, PAIP1, WDR5, UCK2, TBX18, SMARCE1, EIF4B, PHLDA3, NT5C2, PKN3, PTPN9, FAM120A, KCTD3,
HS6ST2, USP36, SNRNP40, DVL3, LARP1, GPBP1L1, TXNRD1, PCGF6, ZMYND11, MAEA, SRCAP, RXYLT1, RBMS1, GEMIN4, SNX9, UBA5, TIMM22, SMNDC1, ZPR1, IGF2BP3, SLC29A1, SYNCRIP, GRID1, CC2D2A, KLF10,
RCC2, HSPD1, RBM39, PBX2, CDK2AP1, FAM219B, CUL4A, DNAJA2, LMNB1, URI1, SLC25A22, FYCO1, DRG2, PYCR1, DSC3, DCPS, SMYD2, CENPV, CHST3, SERPINH1, CHERP, CLPTM1L, DDX54, ZFP36L2, WDR13,
SLC7A6, THRAP3, ARMC5, UBXN8, SRP72, SRSF1, FAM13A, ATAD3B, NFKBIA, RAB11FIP2, DIAPH1, RAD51D, PWP1, KAT6B, ZNF367, LARS1, AKAP1, NDC1, DNAAF5, NR2F1, ZNF142, PGAP4, LIMK1, RPRD2, SCARA3,
APOBEC3C, TPD52L2, CAPRIN1, MTA2, MTFP1, MED27, TNFRSF1A, MAPK13, HOXB7, MAP3K20, PHF5A, GPATCH4, U2SURP, GOT2, RIN3, INTS2, KDM2B, ZNF587B, ZC3HAV1, XIAP, TMEM87A, MTMR2, TBL2, BTBD6, NRG4,
RFK, PLAU, HCFC1, RPS6KA4, EPC1, C6orf132, CHCHD5, BIN1, TRA2B, B3GALNT2, PIM3, SLC36A4, KLHL42, PPIL2, PEX14, KLHL18, NUDT15, SEC61A1, PSMC3, DARS1, KEAP1, PPRC1, PDCD7, CLPP, AMPD3,
PAFAH1B1, PPP4R1, NUP54, UFC1, CCDC137, RAB43, C1orf216, ENO1, SMAGP, HECW1, MYO19, ARMC6, UBC, PAICS, CLN6, YY1, NLN, SNCG, NSD1, IPO7, VSIG10, FOXC1, NSD2, GCLM, NAT10,
DHX33, AEN, SH2D4A, TLNRD1, ITPRIPL2, DPH2, CTPS1, RINL, ETS2, MYO5C, PSMD14, NDUFS2, KIAA1217, SNRPA1, WNT3, SLC12A8, ERRFI1, LGALS8, FAM241B, POLR1G, BCS1L, PIGW, TTC39A, RIOX2, TM9SF3,
EIF3J, PLAA, MAZ, CMPK1, EARS2, MAPRE1, PSMB2, EIF4G2, XRCC5, APOL2, ARMCX5, ADAT2, EEF2KMT, ANAPC7, CTBP2, SUMO2, DDX42, CCT3, MARVELD3, NLE1, PCCB, TOP1MT, ATXN10, THAP4, SLC7A5,
MARVELD2, LRP8, PCDH7, PCBD1, SPAG7, FBXL19, MBD4, KCTD1, CTDNEP1, SMIM15, PRXL2C, NANOS3, EIF4E, EVA1C, TMED5, TNFRSF10A, SFXN5, RBM4B, AK2, SEH1L, NAA25, INTS6, RYK, ATXN7, TOB2,
ZNF574, THOC1, NMI, PLOD3, TCF7L1, KCNN4, CALD1, CTDSP1, PPP1R14B, TMEM268, RNPS1, TBL1X, XPO5, ZNF282, DPH7, TMEM51, RCC1L, ADCY8, CPNE2, SINHCAF, AEBP2, ARID1B, ATP11A, ITPRID2, WSB2,
PALD1, SCAF4, LSM12, CYREN, RPIA, TLCD3A, PSMA1, TRIB3, YDJC, KIRREL1, TFAP2E

Gene set: GSE57871 6 V 12 VORINOSTAT HUMAN
Study: GSE57871
